# LJP006 HEPG2 24H-THZ-2-98-01-10

Organism: Homo sapiens
Source: Enrichr library LINCS L1000 Chem Pert
Set type: genes differentially expressed after treatment with a drug or compound
Resource: https://clue.io/

Up-regulated or higher (39):
- AKR1C1 (aldo-keto reductase family 1 member C1)
- AKR1C2 (aldo-keto reductase family 1 member C2)
- AKR1C3 (aldo-keto reductase family 1 member C3)
- ALDH1A1 (aldehyde dehydrogenase 1 family member A1)
- ASCL1 (achaete-scute family bHLH transcription factor 1)
- CXCL5 (C-X-C motif chemokine ligand 5)
- CXCL8 (C-X-C motif chemokine ligand 8)
- DHRS9 (dehydrogenase/reductase 9)
- ELK3 (ETS transcription factor ELK3)
- FKBP5 (FKBP prolyl isomerase 5)
- FOSL1 (FOS like 1, AP-1 transcription factor subunit)
- GJA1 (gap junction protein alpha 1)
- GLIPR1 (GLI pathogenesis related 1)
- GNAI1 (G protein subunit alpha i1)
- HEY1 (hes related family bHLH transcription factor with YRPW motif 1)
- HTATIP2 (HIV-1 Tat interactive protein 2)
- JAG1 (jagged canonical Notch ligand 1)
- KCTD12 (potassium channel tetramerization domain containing 12)
- KYNU (kynureninase)
- MAP3K5 (mitogen-activated protein kinase kinase kinase 5)
- ME1 (malic enzyme 1)
- NEAT1 (nuclear paraspeckle assembly transcript 1)
- NFIB (nuclear factor I B)
- NQO1 (NAD(P)H quinone dehydrogenase 1)
- NRN1 (neuritin 1)
- PFKP (phosphofructokinase, platelet)
- RAB31 (RAB31, member RAS oncogene family)
- RAP1GAP (RAP1 GTPase activating protein)
- RRAGD (Ras related GTP binding D)
- RSRP1 (arginine and serine rich protein 1)
- SLC16A7 (solute carrier family 16 member 7)
- SLC6A6 (solute carrier family 6 member 6)
- STXBP1 (syntaxin binding protein 1)
- TMC5 (transmembrane channel like 5)
- VCAN (versican)
- VDAC1 (voltage dependent anion channel 1)
- WSB2 (WD repeat and SOCS box containing 2)
- ZBTB18 (zinc finger and BTB domain containing 18)
- ZEB2 (zinc finger E-box binding homeobox 2)

Down-regulated or lower (45):
- ADD3 (adducin 3)
- CCNB2 (cyclin B2)
- CDH6 (cadherin 6)
- CLDN3 (claudin 3)
- CLIC3 (CLIC family member 3)
- COL1A1 (collagen type I alpha 1 chain)
- COL1A2 (collagen type I alpha 2 chain)
- COL5A2 (collagen type V alpha 2 chain)
- COL6A2 (collagen type VI alpha 2 chain)
- CRABP2 (cellular retinoic acid binding protein 2)
- CXCL12 (C-X-C motif chemokine ligand 12)
- DCN (decorin)
- ERBB2 (erb-b2 receptor tyrosine kinase 2)
- FLNA (filamin A)
- FXYD3 (FXYD domain containing ion transport regulator 3)
- FZD2 (frizzled class receptor 2)
- GDPD5 (glycerophosphodiester phosphodiesterase domain containing 5)
- H1-10 (H1.10 linker histone)
- H1-2 (H1.2 linker histone, cluster member)
- H2BC5 (H2B clustered histone 5)
- H4C11 (H4 clustered histone 11)
- HERPUD1 (homocysteine inducible ER protein with ubiquitin like domain 1)
- IFITM1 (interferon induced transmembrane protein 1)
- IFITM2 (interferon induced transmembrane protein 2)
- IGFBP2 (insulin like growth factor binding protein 2)
- IGKC (immunoglobulin kappa constant)
- IGL (immunoglobulin lambda locus)
- IGLL3P (immunoglobulin lambda like polypeptide 3, pseudogene)
- IGLV2-23 (immunoglobulin lambda variable 2-23)
- JCHAIN (joining chain of multimeric IgA and IgM)
- KRT19 (keratin 19)
- LTBP1 (latent transforming growth factor beta binding protein 1)
- MAP4K4 (mitogen-activated protein kinase kinase kinase kinase 4)
- MB (myoglobin)
- MMP9 (matrix metallopeptidase 9)
- MYLK (myosin light chain kinase)
- OLFM4 (olfactomedin 4)
- PEG3 (paternally expressed 3)
- RRM2 (ribonucleotide reductase regulatory subunit M2)
- SCGB2A1 (secretoglobin family 2A member 1)
- SLC2A10 (solute carrier family 2 member 10)
- SLPI (secretory leukocyte peptidase inhibitor)
- TARP (TCR gamma alternate reading frame protein)
- TPSAB1 (tryptase alpha/beta 1)
- TSPAN13 (tetraspanin 13)
